# CPC018 MCF7 6H-buddleoflavonoloside-10.0

Organism: Homo sapiens
Source: Enrichr library LINCS L1000 Chem Pert
Set type: genes differentially expressed after treatment with a drug or compound
Resource: https://clue.io/

Up-regulated or higher (48):
- AAK1 (AP2 associated kinase 1)
- AASS (aminoadipate-semialdehyde synthase)
- ABCC5 (ATP binding cassette subfamily C member 5)
- AKAP13 (A-kinase anchoring protein 13)
- AP3S2 (adaptor related protein complex 3 subunit sigma 2)
- APBA1 (amyloid beta precursor protein binding family A member 1)
- APLNR (apelin receptor)
- ARIH1 (ariadne RBR E3 ubiquitin protein ligase 1)
- ASAH1 (N-acylsphingosine amidohydrolase 1)
- ATN1 (atrophin 1)
- ATRX (ATRX chromatin remodeler)
- BABAM2 (BRISC and BRCA1 A complex member 2)
- CALM1 (calmodulin 1)
- CEP104 (centrosomal protein 104)
- CEP72 (centrosomal protein 72)
- CTSS (cathepsin S)
- DNTTIP2 (deoxynucleotidyltransferase terminal interacting protein 2)
- DTNB (dystrobrevin beta)
- DYRK1B (dual specificity tyrosine phosphorylation regulated kinase 1B)
- EIF4B (eukaryotic translation initiation factor 4B)
- ERG (ETS transcription factor ERG)
- GABBR2 (gamma-aminobutyric acid type B receptor subunit 2)
- GCLC (glutamate-cysteine ligase catalytic subunit)
- GOLGB1 (golgin B1)
- GRK6 (G protein-coupled receptor kinase 6)
- HDC (histidine decarboxylase)
- HSPH1 (heat shock protein family H (Hsp110) member 1)
- IGHM (immunoglobulin heavy constant mu)
- IL16 (interleukin 16)
- INO80B (INO80 complex subunit B)
- INTS9 (integrator complex subunit 9)
- KAZALD1 (Kazal type serine peptidase inhibitor domain 1)
- KCNQ2 (potassium voltage-gated channel subfamily Q member 2)
- MELK (maternal embryonic leucine zipper kinase)
- MLEC (malectin)
- NCR1 (natural cytotoxicity triggering receptor 1)
- NR0B1 (nuclear receptor subfamily 0 group B member 1)
- NR0B2 (nuclear receptor subfamily 0 group B member 2)
- OSBPL7 (oxysterol binding protein like 7)
- RAB27A (RAB27A, member RAS oncogene family)
- RAD50 (RAD50 double strand break repair protein)
- TALDO1 (transaldolase 1)
- TANC2 (tetratricopeptide repeat, ankyrin repeat and coiled-coil containing 2)
- TGOLN2 (trans-golgi network protein 2)
- TSPAN3 (tetraspanin 3)
- UBR7 (ubiquitin protein ligase E3 component n-recognin 7)
- XK (X-linked Kx blood group antigen, Kell and VPS13A binding protein)
- ZWINT (ZW10 interacting kinetochore protein)

Down-regulated or lower (33):
- WIPF2 (WAS/WASL interacting protein family member 2)
- DR1 (down-regulator of transcription 1)
- HLA-DRA (major histocompatibility complex, class II, DR alpha)
- ANKRA2 (ankyrin repeat family A member 2)
- BBX (BBX high mobility group box domain containing)
- GRM8 (glutamate metabotropic receptor 8)
- CDC14B (cell division cycle 14B)
- ABCC3 (ATP binding cassette subfamily C member 3)
- ASF1B (anti-silencing function 1B histone chaperone)
- LINC03124 (long independently transcribed non-coding RNA 3124)
- FAM149B1 (family with sequence similarity 149 member B1)
- ZNHIT2 (zinc finger HIT-type containing 2)
- ENPP1 (ectonucleotide pyrophosphatase/phosphodiesterase 1)
- ARHGAP28 (Rho GTPase activating protein 28)
- CAPN10 (calpain 10)
- TMEM230 (transmembrane protein 230)
- CLEC1B (C-type lectin domain family 1 member B)
- BMP15 (bone morphogenetic protein 15)
- ZNHIT6 (zinc finger HIT-type containing 6)
- CD47 (CD47 molecule)
- ZNF79 (zinc finger protein 79)
- DNAJC22 (DnaJ heat shock protein family (Hsp40) member C22)
- HMOX1 (heme oxygenase 1)
- ABCE1 (ATP binding cassette subfamily E member 1)
- ADCY9 (adenylate cyclase 9)
- CTRB2 (chymotrypsinogen B2)
- OR10J1 (olfactory receptor family 10 subfamily J member 1)
- CENPS (centromere protein S)
- AKR1C1 (aldo-keto reductase family 1 member C1)
- PRL (prolactin)
- RFC5 (replication factor C subunit 5)
- ZNF783 (zinc finger protein 783)
- ALDOA (aldolase, fructose-bisphosphate A)
